Organism: Homo sapiens
Source: Enrichr library RNAseq Automatic GEO Signatures Human
Set type: genes differentially expressed between conditions of a GEO RNA-seq study

Up-regulated or higher (250):
CD1A, AIMP1, TRA2B, SLC18A1, STEAP3, RHEBP1, RP11-977G19.10, GEMIN8P4, ANAPC10, TOX, ULBP1, UQCRB, RP11-423H2.1, RP11-61N20.3, NEDD8-MDP1, FOS, RP11-613M10.8, GTF3C6, LCK, ATP5PF, SNX10, ZNF772, SLC24A4, CRMP1, EFL1,
TPSB2, LRRC49, PDCL3, BRIX1, RRM1, NKAIN2, LA16C-306E5.2, CETN3, FAM216A, ZNF845, AC008072.1, TUBB8P1, CCN1, ZNF559-ZNF177, RPL23AP82, NUPR2, HTR7, DUSP1, KCNA7, SYNDIG1, PMAIP1, ACOX2, WNT5B, ZNF343, THYN1,
JUN, HLA-DRB6, BYSL, RBX1, BNIP3, MTUS1, TRGJP2, TDG, PPP2R2A, PRPS1, FUNDC2, ZBTB45P2, CILP2, GUSBP3, TLR10, AL365273.1, EPS8L2, STX1A, RP11-73M18.2, FCGR3A, IMMP1L, GADD45A, PPP1R14C, RP11-123K3.4, IL23A,
AC004381.6, MIX23, RACGAP1, SLIRP, THAP10, RP11-347C12.3, TTC4, GPNMB, LAMP3, EML5, PPIL4, CCR7, RP11-216L13.16, IVNS1ABP, HBS1L, MED11, ZNF7, ITGB1P1, GIMAP1-GIMAP5, AC007906.1, SMYD3, GNLY, GLYATL2, SGK1, PYURF,
MRPS9, ANKHD1-EIF4EBP3, TNFSF18, VANGL2, BEGAIN, CDKN2AIP, RBPMS, RP11-45M22.4, ZNF561, RP11-686D22.3, SSBP1, MICU3, COMMD8, TIMM17A, NOP10, CHURC1-FNTB, PPP1R15A, CRIPT, HNRNPA3P6, CCNL1, MCOLN2, SEMA3C, TDRD6, RPL13AP25, AC002398.9,
FOSB, AC096949.1, MMP2, MRPL27, HK3, NDUFS5, AC009950.1, RPH3A, AC006486.9, AC007318.5, MYL12B, SMG1P2, FOXO1, ASAH2B, TGFBI, MCRIP2P1, MRPL35, ANKRD18B, AC006449.1, DDIAS, ISY1, CTD-2331H12.8, EEF1B2P3, C1orf74, LIN9,
TTI2, SEC61G, RPL3L, HDDC2, H2AC17, MARCHF3, MYBPC3, NEIL3, AC243687.1, CD207, MRPL1, RP11-326A19.5, HSPE1, RGS1, RPL32P29, AC006449.2, ALDH2, TSPAN7, VAMP8, RINL, LARP7, SLC14A2, EIF4A2, PGAP4, TIGAR,
RASGEF1A, GPR183, SPP1, ZBTB49, PEX11G, KYAT3, VIPAS39, NPTX1, AL513122.1, LYAR, MAP6D1, BLOC1S5-TXNDC5, CD27, NDUFA7, CTD-2369P2.12, VEGFA, FABP5P7, ANXA1, MBD2, TRDC, TXNRD1, ERRFI1, ZNF473, TTC14, ZNF709,
PTPN13, RP11-108O10.8, SCP2, NR3C2, MNDA, SLC16A6, C1QTNF3-AMACR, BNC2, LILRA3, ZMAT2, RP11-173M1.5, GORAB, ARHGAP18, MOSPD1, EGLN3, RP13-582O9.6, GPHRA, KLF6, SLC7A8, FRG1DP, IL1RN, UCHL1, SLPI, RP11-500M8.7, MAMSTR,
CFAP298, SLC2A4, SYNJ2BP-COX16, RPL7P9, COX6B1, MMP9, BCCIP, CHRDL1, MRPL51, SMIM11, GABARAPL1, RP11-386I23.1, ZNF410, MTERF1, TDRD9, DUSP4, RP11-10L12.2, IQCH, ALOX5AP, RGS16, RP11-507K12.1, AL513122.2, RGS2, RP11-505K9.4, MTX2

Down-regulated or lower (250):
AANAT, ABHD17A, AC004813.1, AC009237.11, AC084219.2, AC092835.2, AC234582.1, AC255361.1, ACBD7, ACP4, ADAT3, ADGRA2, AGAP6, AGO2, ALDH8A1, AMIGO3, ANKRD24, ANKRD30BL, ARHGAP23, ARHGAP27, ARHGAP45, ARHGEF4, ATG9A, ATN1, BMP8B,
BX004987.1, C1orf53, C21orf58, C3orf49, CA14, CALML4, CARNS1, CCDC88B, CDK3, CFAP70, CIC, CICP14, CIROZ, CLLU1, COL11A2, COL14A1, CPT1A, CPT1C, CTC-435M10.3, CTD-2192J16.17, CTD-2550O8.5, CTD-3105H18.18, CYSRT1, DDX11L10, DNAAF11,
DUSP8P5, DUXAP9, EFCAB5, EPHB6, EPN1, FAM157A, FAM184B, FBXL20, FEM1A, FIGNL2, FOXK1, FTH1P3, GIMAP5, GJC1, GLI4, GLRA3, GOLGA3, GPR75-ASB3, GRAPL, GSDMB, GSN, GTF2IP13, GTF2IP20, H2BC11, H3C6,
HCFC1, HIVEP3, HOGA1, HR, HS3ST3A1, HSPE1-MOB4, IGHVII-30-43, IKZF3, JCAD, JMJD7-PLA2G4B, KDELR3, KIAA2012, KLC1, KMT2B, KRT8P33, LINGO3, LRFN3, LRRC8A, LSM12P1, LSR, MAGIX, MARK2, MEIOB, MFAP5, MGRN1,
MNT, MPP2, MYH7B, MYO15B, NBEAL2, NF2, NFIC, NFKBID, NIM1K, NLRC5, NPEPL1, NPHP3-ACAD11, NPIPB11, NPIPB4, NPIPB6, NTN1, NUCLEOLINP1, NUP210L, ORAI1, ORAI3, OSBPL10, P2RY14, PA2G4P4, PCDHA4, PDE4C,
PDZK1P1, PEDS1-UBE2V1, PI4KAP2, PIK3C2B, PITPNM1, PKD1P1, PKD2L2, PLLP, POU2F2, POU5F1P3, PPAN-P2RY11, PRICKLE4, PTP4A3, PZP2P, RAB3D, RAB4B-EGLN2, RASL10A, RASL11B, RBFOX3, RBMS1P1, RFX1, RGL2, RGPD5, RHBDF2, RILP,
RP11-1023L17.2, RP11-1036E20.7, RP11-124L9.2, RP11-176H8.1, RP11-188C12.2, RP11-206L10.2, RP11-211G3.2, RP11-231C14.4, RP11-266L9.3, RP11-274B21.2, RP11-295P9.13, RP11-2C24.9, RP11-305M3.2, RP11-411B6.6, RP11-420K14.3, RP11-435I10.4, RP11-446E24.4, RP11-468E2.4, RP11-490K7.4, RP11-49K24.6, RP11-526A4.1, RP11-529K1.3, RP11-551L14.8, RP11-599B13.6, RP11-729L2.2,
RP11-762I7.5, RP11-848G14.5, RP11-98J23.1, RP4-669L17.8, RP5-1022E24.6, RPL23AP64, RPL4P6, RTEL1-TNFRSF6B, SAPCD1, SCARF1, SCN1B, SEMA3A, SEMA6C, SEPTIN14P19, SH3BP2, SH3GL1P2, SHANK3, SLC24A2, SLC25A45, SLC27A1, SLC5A10, SLFNL1, SMIM31, SMIM5, SNRPEP4,
SNURF, SNX18P3, SPDYE1, SPDYE21, SPHK2, SPR, SPTBN2, SSPOP, ST3GAL2, STEAP2, SYCP3, SYNE4, SYT16, TAPBP, TBC1D24, TBC1D3B, TCP11L2, THSD1, TLNRD1, TMEM120B, TMEM184A, TMOD4, TNFAIP2, TOM1L1, TOR1AIP2,
TOR4A, TRIM17, TRIM56, TRIM8, TTYH1, TULP4, UBE2Q2P2, UFSP1, WDR90, WDR97, XKR3, XKR4, YAP1, YWHAQP5, ZBTB32, ZBTB42, ZBTB45P1, ZBTB7A, ZC3HAV1L, ZCCHC24, ZMYND12, ZNF177, ZNF335, ZNF467, ZNF70

Gene list: Erg Cord Recapitulates Leukemias GSE53665 4
Study: GSE53665
